# SYK knockdown 96h HT29

Organism: Homo sapiens
Source: Enrichr library L1000 Kinase and GPCR Perturbations
Set type: genes differentially expressed after knockdown, knockout, mutation or overexpression of the named gene
Resource: https://clue.io/

Up-regulated or higher (300):
A2M ACSL3 ACVR1B ADARB2 ADCY10 ADRA1A ADRB1 ALDH8A1 ALDOAP2 ALX3 ANKRD36BP2 APOE APOF ARHGAP28 ASCL2 ASIC2 ASMTL-AS1 ATXN3 ATXN7L1 BBS9 BIN3-IT1 BRS3 BTN2A3P C1QL1 CABP1
CACNA1G CAPN11 CASR CCDC87 CCT8L2 CD28 CDH7 CDK13 CDK7 CDKL1 CEP131 CEP290 CFAP74 CHRNB4 CHRNG CIRSR COLEC10 CPVL CRHBP CROCC CRYBB3 CT62 CTAG2 DAB1 DAZL
DBT DCAF15 DDAH1 DDIT4 DDX4 DKFZP434C153 DLGAP2 DMC1 DNAH2 DNAJC4 DOC2A DOP1B DPH5 DPYSL4 DVL2 DXO EAPP EBLN2 EDRF1 EEF1A1 EIF3E EMX1 ENOX2 EPHA1 EPHB3
FAM120C FAM186A FAM224A FER1L4 FETUB FFAR3 FGD1 FGF16 FGFR2 FLJ11292 FOXD2 FSCN2 FZD9 GDF11 GDPD5 GMEB2 GML GNAI1 GNAT1 GNB1L GOLGA6A GP5 GPR25 GPR32 GPR75
GRM7 H2BC9 HDLBP HIVEP2 HOXA6 HOXB5 HRG HS3ST3B1 HTR7 IBA57 IDUA IFNA21 IGHV5-78 IL21 IL23A INTS1 INTS15 ISG20L2 ITGB3BP IZUMO4 KCNC2 KCND1 KCTD17 KDM4A KHDC4
KIAA1654 KIAA1661 KLHDC2 KLHL9 KRT33A KRT33B KRT83 LARGE1 LETM1 LIM2 LINC01565 LOC100131825 LOC100287590 LOC57399 LOC729164 LOC92249 LPA LPAL2 LY6G5C MAB21L1 MAP2K5 MAP3K10 MCPH1 MEF2D MEN1
MFN1 MSH4 MTHFD2 MTHFSD MTMR10 MTRF1L MUSK N4BP2L1 NACA2 NASP NBR2 NCOA3 NOL9 NPFFR1 NPHS1 NR6A1 NRXN2 NUFIP1 ODF1 OPCML OR10C1 OR10H2 OR7A5 OR7C1 OR7E156P
OTUD7B P2RX2 PAFAH2 PAK4 PART1 PBRM1 PCCA PDCD2 PDE7B PHAF1 PIK3C3 PLA2R1 PLEKHG6 PMFBP1 PMS2P4 PNMA3 POFUT2 POM121L9P POU3F3 PPEF2 PPIL6 PPP2R5A PRUNE1 PSMF1 PURG
RAB15 RABEP2 RABL6 RAP1GAP RARB RAVER2 REPS1 RFPL3S RING1 RNF32 RORB RPAP1 RPL13A RPL18 RPL27 RPL35A RPL39 RPL41 RPL7 RPS10 RPS12 RPS19 RPS20 RPS23 RPS3A
RPS6 RPS8 RREB1 RXFP3 SARDH SDK2 SEC23IP SEMA4G SERPINA10 SH2D1A SHOX SIM2 SLC22A6 SLC25A10 SLC26A2 SLC30A1 SMG7-AS1 SOCS1 SOX14 SP3P SPACA1 SPAG4 SPICE1 SPTLC3 SSX3
ST20 STIMATE STK38 STXBP5L SUMO1 SUV39H1 SYNRG TCP11 TECTA TEX13A TEX13B THRA TNKS TPT1 TPT1P8 TRAPPC3 TRBV10-2 TRIP11 TRPC7 TRPV5 TSC22D3 TSPY1 TTC21B TTLL5 TTTY2
TUG1 UGDH VAV3 VPS35L VPS53 WIPF2 WIZ WNT6 XAB2 YLPM1 ZBTB25 ZC3H3 ZCCHC14 ZCWPW1 ZFP64 ZFY ZNF133 ZNF205-AS1 ZNF350 ZNF446 ZNF484 ZNF550 ZNF571 ZNF778 ZP2

Down-regulated or lower (300):
ABCF2, ABI2, ACTB, ADD1, AGER, AGFG2, AIMP1, AKIRIN2-AS1, ALDOA, AMELY, ANK2, ANKLE2, AOC4P, AP4E1, APC2, APOC4, APPBP2, ARCN1, ARK2N, ARMC8, ARR3, ASB4, ATG10, ATP6V0A2, ATP6V0A4,
AURKA, AVPR2, B3GALNT1, BAG1, BAZ2A, BCL7C, BICRAL, BLTP3B, BUB1, C14ORF56, CALM1, CAVIN3, CCDC7, CCDC82, CCL27, CCND3, CDH20, CDK9, CEACAM3, CEACAM4, CFAP410, CHAF1A, CHRNA6, CHRNB3, CLDN11,
CMPK1, CNPY4, COPB2, CPLANE2, CPM, CSF2, CSRP1, CTAGE11P, CTDNEP1, CTNNA1, CYP4F12, DCAF10, DHX29, DIO3, DLEU1, DNAJB12, DNM2, DOCK5, DPF3, DPY19L1, EFCC1, EGF, EIF2B5, EIF4G2, ELK1,
EPB41L5, ERAP1, EWSR1, EXOG, EXOSC2, EXOSC5, FABP2, FAM89B, FANCA, FERRY3, FLJ11710, FOXRED2, GABBR1, GABRG2, GADD45GIP1, GALR1, GAPDH, GARNL3, GCNT4, GDAP2, GDNF, GIT2, GJA9, GLP1R, GNB1,
GNL3L, GNL3LP1, GPR107, GPR162, GRM6, GSTCD, H2AP, HACD3, HARS1, HECW1, HEXA-AS1, HNF4G, HNRNPM, HSD17B11, HSPA8, HTR1A, HYDIN, IAPP, IGH, IKZF4, IKZF5, IL10, IL5RA, IL9, IMMT,
INO80D, INSL6, IRS4, KIAA1614, KLF17P1, KPLCE, KRT35, KRT37, KRT84, KRTAP2-4, LAMB4, LDHA, LFNG, LINC00474, LMTK2, LOC100131510, LOC284244, LOC51145, MAPKAPK2, MAPRE3, MAU2, MBD4, MFN2, MISP, MMP20,
MOBP, MORF4L1, MR1, MRPL19, MRPS2, MS4A2, MTMR3, MUC1, MUC8, MYO9B, NCAPG, NCAPH2, NCKIPSD, NDST1, NECTIN1, NEUROD4, NFKB2, NGRN, NLE1, NOS3, NR2F6, NSDHL, NTRK3, NUDC, OCLM,
OPA3, OR6A2, PALS2, PAPPA, PARD6B, PARP8, PCDHA2, PCMT1, PDE1B, PDGFB, PDIA2, PDS5B, PEAK1, PHLDB1, PHTF1, PIGA, PIN1P1, PKN1, PLA2G2E, PLAAT2, PML, POLA1, POR, PPP6R1, PPY2P,
PRKAA2, PRKN, PRPF31, PRX, PSMA1, PSMD5, PTK2, PTPN1, PWP1, RALB, RANBP3, RASGRF1, RBBP9, RBMS2, RBMY2FP, RBPJL, RECQL5, RFC1, RFNG, RHOG, RPL30, RPL7A, RPL9, RPLP0, RPS15,
RPS24, RPS4X, RRH, RRP7A, S100A5, S100G, SCRN3, SEMA3D, SEMA4A, SEPTIN11, SETD4, SIGLEC8, SKA1, SLC12A4, SLC25A21, SLC25A22, SLC2A8, SLC33A1, SLC75A1, SLC9A7, SMPD1, SMTN, SMYD3, SPRYD7, SRCAP,
SRSF10, SSR4, ST8SIA5, STX11, STX17, STX2, SYK, TAF6L, TAF7L, TALDO1, TBC1D10B, TBX5, TEDAR, TEX261, TIMELESS, TM9SF4, TMEM33, TMPRSS5, TNPO2, TOGARAM1, TPRA1, TRAFD1, TRAIP, TRAV8-3, TRIM21,
TRPM3, TUB, TULP1, UBE2N, UBE3A, UBE3B, UBP1, ULK4, USP16, USP53, UTP3, VCPIP1, VPS28, VPS39, VSTM4, XRCC6, YIF1B, YY2, ZC3HAV1, ZCCHC4, ZMYM1, ZNF250, ZNF480, ZNF576, ZNF623
